Gene list: Genes Down-Regulated In WT Vs R6/1 Both Treated With AAV2/1-control GSE139847
Species: Mus musculus
Database: Enrichr library HDSigDB Mouse 2021
Study: GSE139847
Set type: gene signatures collected for Huntington's disease research
Resource: https://www.hdinhd.org/

Genes (101):
Abca7, Adgrg1, Ahi1, Amotl1, Antkmt, Armcx6, Atad2b, Baiap3, Cachd1, Calb2, Cbln1, Cln3, Cnnm3, Cracd, Ctxn2, Dlk1, Dnajb2, Ece2, Ergic3, Erh, Fam234a, Fgfr1, Fkbp14, Fzd7, Gaa,
Galnt16, Galnt2, Gpld1, Gprasp2, Gpx3, Hap1, Hcrt, Hmgcs2, Insyn2b, Irf2bp1, Irf3, Irs4, Itih3, Kank1, Klc4, Kndc1, Krt1, Lats2, Limk2, Lipe, Lman2l, Ltbp3, Ly6h, Lzts2, Magel2,
Mid1, Mrgpre, Nnat, Npr2, Nrip2, Nrsn2, Numa1, Nynrin, Olig1, Patj, Pcdh20, Pcdh8, Pcdhgb5, Phactr2, Plcd4, Pmch, Polr2a, Prkdc, Prmt2, Prpsap1, Psd2, Ptpdc1, Ptpro, Rab9b, Rbm28,
Rcn3, Rdm1, Samd14, Sco2, Sfmbt2, Slc6a11, Slit1, Smoc1, Sparc, Spint2, Tex261, Timp2, Tmem130, Tmem255a, Tppp3, Trh, Trhr, Vat1, Wdr6, Whrn, Wtip, Zbtb20, Zcchc12, Zcchc3, Zdbf2,
Zic2
